# LJP005 MCF10A 24H-erlotinib-10

Organism: Homo sapiens
Source: Enrichr library LINCS L1000 Chem Pert
Set type: genes differentially expressed after treatment with a drug or compound
Resource: https://clue.io/

Up-regulated or higher (136):
ABHD4, ABLIM1, ACTA2, AHNAK, AKR1C1, AKR1C2, ALDH3A2, APOD, APOL1, ASPN, ATF3, ATP2B4, BCL6, BTG1, C1R, C1S, C3, CAPN1, CBLB, CES1, CFB, CFD, CLDN7, COL1A1, CRIP1,
CRYAB, CTSD, CYP4B1, DCN, DDR1, DEFB1, DEPTOR, DNAJB2, DNASE2, EAPP, EFNA1, EHD3, EPHX1, FBLN1, FGF9, FGG, FOSL2, FOXO3, FXYD3, GAA, GABARAPL1, GATA3, GATA6, GCLC, GLUL,
GPNMB, GPX2, GRN, GSE1, GSN, GUSBP3, H2AC6, HMOX1, IDO1, IDUA, IFI27, IFITM1, IGBP1, ISG15, KLHL24, KRT19, LAMP2, LBH, LGALS3BP, LIMK2, LTBP3, MAP1B, MEIS1, METRN, MME,
MUC1, MXI1, MXRA5, NFE2L1, NUPR1, OLFML2A, ORAI3, P4HTM, PAK6, PBX1, PDCD4, PDGFD, PIK3C2B, PIK3R1, PLAAT4, PPL, PRAF2, PRSS8, PSAP, PTN, RARRES1, RCN1, RIPOR2, SCNN1A, SCPEP1,
SELENBP1, SELENOP, SERPINF1, SH3YL1, SLC1A1, SLC6A8, SLC7A7, SLCO2A1, SPATA20, SPINT1, SPTSSA, STK38L, STOM, STS, SULF1, SULT1A1, SYBU, SYNE2, TENT5A, TGFBR3, TMT1A, TNFSF10, TNXB, TP53TG1, TRIM22,
TRIM29, TSC22D3, UBXN4, VAV3, VCAN, VTCN1, WDR45, WFDC2, XIST, YPEL5, ZBTB16

Down-regulated or lower (154):
ANP32E ANPEP ANXA3 APOBEC3B AREG ASF1B ASPM ATAD2 AURKA BIRC5 BMP2 BUB1 BZW1 CCN1 CCN2 CCNA2 CCNB2 CCND1 CCNF CDC20 CDC25A CDC45 CDC6 CDCA3 CDCA8
CDK1 CDKN2C CDKN3 CENPA CENPF CENPN CENPU CEP55 CKS1B CKS2 CSE1L CXCL1 CYTL1 DBF4 DDX39A DEPDC1 DLGAP5 DNAJC9 DONSON DTL DUSP4 DUSP6 ECT2 EGR1 EIF4E
EREG ESPL1 EXO1 EZH2 FANCI FEN1 FOSL1 FOXM1 GAL GINS1 GINS2 GTSE1 H2AX H4C3 HBEGF HHEX HJURP HMGA2 HMGB2 HMMR HOPX IER3 IFRD2 ITGB5 KIF11
KIF14 KIF18B KIF20A KIF4A LBR LIG1 LMNB1 MAD2L1 MALL MCM10 MCM2 MCM3 MCM4 MCM5 MCM6 MCM7 MKI67 MYBL1 MYBL2 NAV3 NCAPG NCAPG2 NCAPH NDC80 NEIL3
NEK2 NETO2 NPTX2 NPY NT5E NUSAP1 PARP2 PBK PCLAF PCNA PDE4B PHLDA1 PHLDA2 PLK1 PLK4 POLE2 PRC1 PTTG1 RACGAP1 RAD51AP1 RANBP1 RFC2 RFC3 RFC5 RRM1
RRM2 SERPINE2 SHCBP1 SMC4 SNRPB SPC25 SPRY4 STMN1 TACC3 THBS1 TMEM158 TMEM97 TMPO TNC TOP2A TPX2 TRIP13 TSPAN4 TUBB TUBB3 TUBB4B TUBB6 TYMS UBE2C UBE2S
UPP1 VRK1 YKT6 ZWINT
